Organism: Homo sapiens
Source: Harmonizome dataset Carcinogenome Chemical Perturbation Carcinogenicity Signatures
Set type: small molecule perturbation
Association: gene-small molecule perturbation associations by differential expression of gene following small molecule perturbation
Measurement: gene expression by L1000 assay

Increased expression (27):
- ATP11B (ATPase phospholipid transporting 11B (putative))
- ABCC5 (ATP binding cassette subfamily C member 5)
- NUDT9 (nudix hydrolase 9)
- PNKP (polynucleotide kinase 3'-phosphatase)
- CSK (C-terminal Src kinase)
- GPER1 (G protein-coupled estrogen receptor 1)
- CHN1 (chimerin 1)
- RPP38 (ribonuclease P/MRP subunit p38)
- ZNF589 (zinc finger protein 589)
- MAMLD1 (mastermind like domain containing 1)
- STIMATE (STIM activating enhancer)
- ADRB2 (adrenoceptor beta 2)
- RRAGA (Ras related GTP binding A)
- C2CD2 (C2 calcium dependent domain containing 2)
- NFKBIE (NFKB inhibitor epsilon)
- PEX11A (peroxisomal biogenesis factor 11 alpha)
- MNAT1 (MNAT1 component of CDK activating kinase)
- INPP4B (inositol polyphosphate-4-phosphatase type II B)
- SNAP25 (synaptosome associated protein 25)
- HOXA10 (homeobox A10)
- PPARG (peroxisome proliferator activated receptor gamma)
- TLR4 (toll like receptor 4)
- PCNA (proliferating cell nuclear antigen)
- TIAM1 (TIAM Rac1 associated GEF 1)
- ATP4B (ATPase H+/K+ transporting subunit beta)
- ANO1 (anoctamin 1)
- NRDC (nardilysin convertase)

Decreased expression (30):
GDF15 CCNB2 CDKN1B TRIB3 PEG10 PPP2R5E SLC25A13 ZNF586 ITFG1 EIF5 TUBB6 DSG2 C2CD5 LAP3 LOC124907782 SLC7A5 CASP7 GNAS CD58 WASHC4 PRPF4 ADI1 CRYZ CNDP2 APOA4
HELZ ARVCF GNA11 CTNND1 CD82

Gene set: CRCGN012_HEPG2_24H:G24
endosulfan 1.25 um perturbation at 24 h in HEPG2 (Carcinogenome)
